tubocurarine chloride-2887
Homo sapiens, Harmonizome dataset CMAP Signatures of Differentially Expressed Genes for Small Molecules

Set type: small molecule perturbation
Association: gene-small molecule associations by differential expression of gene following small molecule perturbation
Measurement: gene expression by microarray

Increased expression (98):
- ABCG4 (ATP binding cassette subfamily G member 4)
- ACVR1B (activin A receptor type 1B)
- AHI1 (Abelson helper integration site 1)
- AK2 (adenylate kinase 2)
- ALDH1L1 (aldehyde dehydrogenase 1 family member L1)
- ALPK1 (alpha kinase 1)
- ANP32A-IT1 (ANP32A intronic transcript 1)
- APBB2 (amyloid beta precursor protein binding family B member 2)
- ARSD (arylsulfatase D)
- ATF7IP (activating transcription factor 7 interacting protein)
- ATM (ATM serine/threonine kinase)
- ATP6V0A4 (ATPase H+ transporting V0 subunit a4)
- BCL6 (BCL6 transcription repressor)
- BLTP3B (bridge-like lipid transfer protein family member 3B)
- BMP1 (bone morphogenetic protein 1)
- C5AR2 (complement C5a receptor 2)
- CA4 (carbonic anhydrase 4)
- CACNA1I (calcium voltage-gated channel subunit alpha1 I)
- CEACAM4 (CEA cell adhesion molecule 4)
- CEP41 (centrosomal protein 41)
- CES3 (carboxylesterase 3)
- CFLAR (CASP8 and FADD like apoptosis regulator)
- COL5A2 (collagen type V alpha 2 chain)
- CYP17A1 (cytochrome P450 family 17 subfamily A member 1)
- DYNC1LI2 (dynein cytoplasmic 1 light intermediate chain 2)
- EPHB2 (EPH receptor B2)
- ERBB2 (erb-b2 receptor tyrosine kinase 2)
- ERP44 (endoplasmic reticulum protein 44)
- EXD3 (exonuclease 3'-5' domain containing 3)
- GINS4 (GINS complex subunit 4)
- GLB1L (galactosidase beta 1 like)
- GNL3L (G protein nucleolar 3 like)
- GPR137 (G protein-coupled receptor 137)
- GUSBP3 (GUSB pseudogene 3)
- H2AX (H2A.X variant histone)
- H3C6 (H3 clustered histone 6)
- HCN2 (hyperpolarization activated cyclic nucleotide gated potassium and sodium channel 2)
- HFE (homeostatic iron regulator)
- HMGCS1 (3-hydroxy-3-methylglutaryl-CoA synthase 1)
- HS6ST1 (heparan sulfate 6-O-sulfotransferase 1)
- ICA1 (islet cell autoantigen 1)
- KIAA0319L (KIAA0319 like)
- KLHL25 (kelch like family member 25)
- L3MBTL1 (L3MBTL histone methyl-lysine binding protein 1)
- LIMCH1 (LIM and calponin homology domains 1)
- LIMK2 (LIM domain kinase 2)
- LOC157562
- LRRC37A3 (leucine rich repeat containing 37 member A3)
- MCFD2 (multiple coagulation factor deficiency 2, ER cargo receptor complex subunit)
- MECOM (MDS1 and EVI1 complex locus)
- MED25 (mediator complex subunit 25)
- MMP3 (matrix metallopeptidase 3)
- MTRF1L (mitochondrial translation release factor 1 like)
- NAIP (NLR family apoptosis inhibitory protein)
- NR6A1 (nuclear receptor subfamily 6 group A member 1)
- NUMA1 (nuclear mitotic apparatus protein 1)
- OGFR (opioid growth factor receptor)
- OR2B6 (olfactory receptor family 2 subfamily B member 6)
- PCDH1 (protocadherin 1)
- PCDHA9 (protocadherin alpha 9)
- PDE4C (phosphodiesterase 4C)
- PGGHG (protein-glucosylgalactosylhydroxylysine glucosidase)
- PHOX2A (paired like homeobox 2A)
- PIDD1 (p53-induced death domain protein 1)
- PIP5K1A (phosphatidylinositol-4-phosphate 5-kinase type 1 alpha)
- PPFIBP1 (PPFIB scaffold protein 1)
- PPP1R10 (protein phosphatase 1 regulatory subunit 10)
- PPP2R3B (protein phosphatase 2 regulatory subunit B''beta)
- RALGPS2 (Ral GEF with PH domain and SH3 binding motif 2)
- RAP2B (RAP2B, member of RAS oncogene family)
- RASA3 (RAS p21 protein activator 3)
- RBPMS (RNA binding protein, mRNA processing factor)
- RNF125 (ring finger protein 125)
- RNFT1 (ring finger protein, transmembrane 1)
- RPL35A (ribosomal protein L35a)
- RRBP1 (ribosome binding protein 1)
- RUSC2 (RUN and SH3 domain containing 2)
- SCN11A (sodium voltage-gated channel alpha subunit 11)
- SDS (serine dehydratase)
- SHFL (shiftless antiviral inhibitor of ribosomal frameshifting)
- SLCO4C1 (solute carrier organic anion transporter family member 4C1)
- STIM1 (stromal interaction molecule 1)
- SYDE1 (synapse defective Rho GTPase activating protein 1)
- TAP2 (transporter 2, ATP binding cassette subfamily B member)
- TAPBP (TAP binding protein)
- TCF7L1 (transcription factor 7 like 1)
- TEP1 (telomerase associated protein 1)
- TGFBR2 (transforming growth factor beta receptor 2)
- TM4SF1 (transmembrane 4 L six family member 1)
- TUBA3C (tubulin alpha 3c)
- TUBB7P (tubulin beta 7 pseudogene)
- VEGFB (vascular endothelial growth factor B)
- ZBTB43 (zinc finger and BTB domain containing 43)
- ZNF286A (zinc finger protein 286A)
- ZNF446 (zinc finger protein 446)
- ZNF484 (zinc finger protein 484)
- ZNF652 (zinc finger protein 652)
- ZNF695 (zinc finger protein 695)

Decreased expression (100):
- A4GALT (alpha 1,4-galactosyltransferase (P1PK blood group))
- ABI3BP (ABI family member 3 binding protein)
- ACTG2 (actin gamma 2, smooth muscle)
- ALG12 (ALG12 alpha-1,6-mannosyltransferase)
- ALS2CL (ALS2 C-terminal like)
- ARHGEF1 (Rho guanine nucleotide exchange factor 1)
- ARID3B (AT-rich interaction domain 3B)
- ASAP1-IT1 (ASAP1 intronic transcript 1)
- ATP8B2 (ATPase phospholipid transporting 8B2)
- BAGE (B melanoma antigen)
- BTBD8 (BTB domain containing 8)
- CFAP70 (cilia and flagella associated protein 70)
- CISH (cytokine inducible SH2 containing protein)
- CLBA1 (clathrin binding box of aftiphilin containing 1)
- CNR2 (cannabinoid receptor 2)
- CRY2 (cryptochrome circadian regulator 2)
- CTRL (chymotrypsin like)
- CWC25 (CWC25 spliceosome associated protein)
- CXXC4 (CXXC finger protein 4)
- DAPP1 (dual adaptor of phosphotyrosine and 3-phosphoinositides 1)
- DCAF4 (DDB1 and CUL4 associated factor 4)
- DMTN (dematin actin binding protein)
- DNAJA4 (DnaJ heat shock protein family (Hsp40) member A4)
- DNAJC24 (DnaJ heat shock protein family (Hsp40) member C24)
- DYRK4 (dual specificity tyrosine phosphorylation regulated kinase 4)
- EDAR (ectodysplasin A receptor)
- EPHA2 (EPH receptor A2)
- ERMAP (erythroblast membrane associated protein (Scianna blood group))
- ERN1 (endoplasmic reticulum to nucleus signaling 1)
- EXOC6B (exocyst complex component 6B)
- FBXL2 (F-box and leucine rich repeat protein 2)
- FGF23 (fibroblast growth factor 23)
- FOSL1 (FOS like 1, AP-1 transcription factor subunit)
- FOXI1 (forkhead box I1)
- GADD45G (growth arrest and DNA damage inducible gamma)
- GIT1 (GIT ArfGAP 1)
- GNG7 (G protein subunit gamma 7)
- GSTM2 (glutathione S-transferase mu 2)
- H2BC11 (H2B clustered histone 11)
- HOXC10 (homeobox C10)
- HOXC5 (homeobox C5)
- HSD17B1 (hydroxysteroid 17-beta dehydrogenase 1)
- IFT54 (intraflagellar transport 54)
- INPP1 (inositol polyphosphate-1-phosphatase)
- ITGA3 (integrin subunit alpha 3)
- JMJD4 (jumonji domain containing 4)
- KLF2 (KLF transcription factor 2)
- KRT24 (keratin 24)
- LIME1 (Lck interacting transmembrane adaptor 1)
- LOC729164
- LRP5 (LDL receptor related protein 5)
- LYL1 (LYL1 basic helix-loop-helix family member)
- LYPD1 (LY6/PLAUR domain containing 1)
- LYRM9 (LYR motif containing 9)
- MED9 (mediator complex subunit 9)
- MFSD12 (major facilitator superfamily domain containing 12)
- MICAL1 (microtubule associated monooxygenase, calponin and LIM domain containing 1)
- MMP15 (matrix metallopeptidase 15)
- MNX1 (motor neuron and pancreas homeobox 1)
- MTERF4 (mitochondrial transcription termination factor 4)
- MVP (major vault protein)
- MYL5 (myosin light chain 5)
- NDE1 (nudE neurodevelopment protein 1)
- NXPE3 (neurexophilin and PC-esterase domain family member 3)
- ONECUT1 (one cut homeobox 1)
- PADI1 (peptidyl arginine deiminase 1)
- PCSK1N (proprotein convertase subtilisin/kexin type 1 inhibitor)
- PDE12 (phosphodiesterase 12)
- PHF14 (PHD finger protein 14)
- PIK3C2B (phosphatidylinositol-4-phosphate 3-kinase catalytic subunit type 2 beta)
- PLAC8 (placenta associated 8)
- PLD3 (phospholipase D family member 3)
- PLPPR2 (phospholipid phosphatase related 2)
- PLXNA3 (plexin A3)
- PMP22 (peripheral myelin protein 22)
- PODXL2 (podocalyxin like 2)
- PRR4 (proline rich 4)
- PTPN9 (protein tyrosine phosphatase non-receptor type 9)
- PWAR5 (Prader Willi/Angelman region RNA 5)
- RAB3A (RAB3A, member RAS oncogene family)
- RHOBTB2 (Rho related BTB domain containing 2)
- RYR1 (ryanodine receptor 1)
- SLC22A14 (solute carrier family 22 member 14)
- SPIDR (scaffold protein involved in DNA repair)
- STAG3L4 (STAG3 cohesin complex component like 4 (pseudogene))
- TARP (TCR gamma alternate reading frame protein)
- TESC (tescalcin)
- TH (tyrosine hydroxylase)
- TLR2 (toll like receptor 2)
- TMEM242 (transmembrane protein 242)
- TSGA10 (testis specific 10)
- TTBK2 (tau tubulin kinase 2)
- TUBG2 (tubulin gamma 2)
- UBQLN4 (ubiquilin 4)
- UPP1 (uridine phosphorylase 1)
- VEGFC (vascular endothelial growth factor C)
- XKR8 (XK related 8)
- ZBTB39 (zinc finger and BTB domain containing 39)
- ZNF16 (zinc finger protein 16)
- ZSCAN2 (zinc finger and SCAN domain containing 2)
